# CPC006 U937 6H-BRD-K00317371-10.0

Organism: Homo sapiens
Source: Enrichr library LINCS L1000 Chem Pert
Set type: genes differentially expressed after treatment with a drug or compound
Resource: https://clue.io/

Up-regulated or higher (84):
ADCY2, ADCYAP1, ADH5, ALDH7A1, ALG12, ANKRD26, ANO10, AP2S1, APLNR, APOA1, APOC4, ARHGAP11A, ARID5B, ASGR2, ATF4, ATOSB, ATP2B1, ATXN2L, AURKA, C2CD5, C6orf62, CAB39, CACNA1I, CARMIL1, CASKIN2,
CCL17, CD7, CDC14B, CENPS, CFH, CLN8, COPS8, COPZ2, DCAF6, DDX31, DKK3, DLEC1, DPM2, DRD1, EDEM3, EIF3B, EIF3M, ELK3, ENPP1, EPS8L1, FASTKD2, FBXO9, GH1, HS2ST1, HTR5A,
HUNK, HUS1, IDH3A, IGFBP1, IGFBP2, IMPDH1, ITGBL1, KCNA10, KCTD12, KDR, KIF18B, LMO4, MAP2K2, MLEC, NCR3, P2RY14, P2RY2, PCK2, PDE4DIP, PDIA6, PTK2B, RAB3GAP2, RARB, RBCK1, RFNG,
RTN3, SHTN1, SNCA, STUM, TM4SF1, TRIM13, UBE2C, WASHC3, ZKSCAN4

Down-regulated or lower (113):
ACAP1, ACTB, ADAMTS2, ADCY2, ADRB3, AGK, AHSP, AKR1C1, AKR7A3, ANKRD10, ARHGAP35, ARID4B, ASB8, ATP2C1, ATXN10, BMP3, BUD31, CDC42, CSNK1E, CX3CR1, CYB5R1, CYLD, CYP39A1, DGCR5, DNM1,
EBNA1BP2, EFCAB11, EGR1, EIF1AX, EIF3M, EPAS1, ERC2, FAM149A, FCER1G, FCER2, FDFT1, FOXF1, GAL, GATA3, GDPD5, GJA5, GLRX, GPER1, HSPA1A, IPO9, KAT6A, KCNC3, KCNF1, KCNJ5, KCNK15,
KLHL21, KPNB1, LCOR, LHCGR, LOC339290, MELK, NOTCH1, NQO2, NRAS, NRF1, NUP93, OAS2, PDHX, PGRMC1, PLK1, PLP1, PLS3, PLSCR2, PLSCR4, PLXDC1, PLXNA1, PLXNB1, PODXL, POLR3F, POP5,
PPARG, PTBP2, RAC2, RAP1GAP, RFPL2, RNASEH2A, RPL18, SCP2, SEC61A2, SIKE1, SLC17A2, SLC22A1, SLC29A1, SLC30A10, SLC35E2A, SLC38A6, SLC38A7, SLC3A2, SMARCC1, SNAPC3, SNTB2, SPN, SPPL2B, SQLE, SRC,
SRGN, SRPK3, SSTR3, TBPL1, TSEN2, UTP25, VAT1, WASF3, ZNHIT2, ZSCAN12, ZSCAN16, ZYX, ZZEF1
